Organism: Homo sapiens
Source: Enrichr library LINCS L1000 Chem Pert
Set type: genes differentially expressed after treatment with a drug or compound
Resource: https://clue.io/

Up-regulated or higher (71):
- XIST (X inactive specific transcript)
- KIF22 (kinesin family member 22)
- PROM1 (prominin 1)
- ITGB5 (integrin subunit beta 5)
- SNTB2 (syntrophin beta 2)
- NR2E3 (nuclear receptor subfamily 2 group E member 3)
- DNPH1 (2'-deoxynucleoside 5'-phosphate N-hydrolase 1)
- ANKRD26 (ankyrin repeat domain 26)
- FUBP1 (far upstream element binding protein 1)
- AHCYL2 (adenosylhomocysteinase like 2)
- NR0B2 (nuclear receptor subfamily 0 group B member 2)
- ULK2 (unc-51 like autophagy activating kinase 2)
- CDKL3 (cyclin dependent kinase like 3)
- TBC1D1 (TBC1 domain family member 1)
- GRK6 (G protein-coupled receptor kinase 6)
- CYLC1 (cylicin 1)
- CDC42 (cell division cycle 42)
- APMAP (adipocyte plasma membrane associated protein)
- BAX (BCL2 associated X, apoptosis regulator)
- KNOP1 (lysine rich nucleolar protein 1)
- ATXN10 (ataxin 10)
- LPCAT4 (lysophosphatidylcholine acyltransferase 4)
- TMPRSS3 (transmembrane serine protease 3)
- HNF4A (hepatocyte nuclear factor 4 alpha)
- IGFALS (insulin like growth factor binding protein acid labile subunit)
- CCDC81 (coiled-coil domain containing 81)
- IPPK (inositol-pentakisphosphate 2-kinase)
- TMEM156 (transmembrane protein 156)
- PGRMC1 (progesterone receptor membrane component 1)
- AFF1 (ALF transcription elongation factor 1)
- ATP2A3 (ATPase sarcoplasmic/endoplasmic reticulum Ca2+ transporting 3)
- MRPL24 (mitochondrial ribosomal protein L24)
- GAS8-AS1 (GAS8 antisense RNA 1)
- DCAF6 (DDB1 and CUL4 associated factor 6)
- COMT (catechol-O-methyltransferase)
- PPP2R5D (protein phosphatase 2 regulatory subunit B'delta)
- BTBD3 (BTB domain containing 3)
- IER3IP1 (immediate early response 3 interacting protein 1)
- ABCD3 (ATP binding cassette subfamily D member 3)
- ITPR1 (inositol 1,4,5-trisphosphate receptor type 1)
- RAD50 (RAD50 double strand break repair protein)
- CBLL1 (Cbl proto-oncogene like 1)
- ITGA7 (integrin subunit alpha 7)
- CHCHD7 (coiled-coil-helix-coiled-coil-helix domain containing 7)
- IKBKB (inhibitor of nuclear factor kappa B kinase subunit beta)
- KIF2A (kinesin family member 2A)
- PSMA7 (proteasome 20S subunit alpha 7)
- CALCRL (calcitonin receptor like receptor)
- CACNB2 (calcium voltage-gated channel auxiliary subunit beta 2)
- ANXA2P2 (annexin A2 pseudogene 2)
- NR0B1 (nuclear receptor subfamily 0 group B member 1)
- YRDC (yrdC N6-threonylcarbamoyltransferase domain containing)
- TCF3 (transcription factor 3)
- ADAP1 (ArfGAP with dual PH domains 1)
- PCNX1 (pecanex 1)
- TPSB2 (tryptase beta 2)
- SMYD3 (SET and MYND domain containing 3)
- DYRK2 (dual specificity tyrosine phosphorylation regulated kinase 2)
- RGS9 (regulator of G protein signaling 9)
- IDUA (alpha-L-iduronidase)
- GABBR2 (gamma-aminobutyric acid type B receptor subunit 2)
- PRR14 (proline rich 14)
- TOX4 (TOX high mobility group box family member 4)
- LRFN4 (leucine rich repeat and fibronectin type III domain containing 4)
- CCND2 (cyclin D2)
- INPP5B (inositol polyphosphate-5-phosphatase B)
- AMN (amnion associated transmembrane protein)
- PVR (PVR cell adhesion molecule)
- SEC61A2 (SEC61 translocon subunit alpha 2)
- NPM1 (nucleophosmin 1)
- NPAS1 (neuronal PAS domain protein 1)

Down-regulated or lower (76):
APIP, CARMIL1, CTSD, CASP6, CUL4B, IKBKB, CCL5, ADCY2, ARHGAP25, NOS3, TP53BP1, IFNA2, SMC4, GRB10, EPB41L2, FOS, PHGDH, ADAM23, APBA1, AURKA, ALX3, ARRB2, GAPDH, APOE, ATXN7L1,
YJU2, CUL5, STAT5B, HBB, HCG4, REX1BD, DCAF13, PPIE, SH3BP5, FAT1, CALM1, FKBP4, DNAH3, AMDHD2, COQ8A, HDAC6, C1orf35, ZNF586, DENR, AASS, ACO2, PCM1, IQGAP1, GABRA4, EIF2B3,
CRCT1, ASIC2, APOBR, FLOT1, TMCO1, CEP83, CCN2, KIF5C, ERAP1, ARID5B, CEBPB, CASKIN2, ADH5, EED, DLK2, CA4, CYP3A43, PPIL2, RAI14, SCP2, GBE1, CD84, BHLHE40, ARHGAP33, APPBP2,
ARSL

Gene set: CPC014 A375 6H-ei-156-10.0
